Locuses With Increased DNA Methylation In Parietal Lobe Of HD Vs Control GSE72778
Mus musculus, Enrichr library HDSigDB Mouse 2021

Study: GSE72778
Set type: gene signatures collected for Huntington's disease research
Resource: https://www.hdinhd.org/

Genes (18):
- Emp3 (epithelial membrane protein 3)
- Rftn1 (raftlin lipid raft linker 1)
- Xk (X-linked Kx blood group antigen, Kell and VPS13A binding protein)
- Ttc23 (tetratricopeptide repeat domain 23)
- Hoxa4 (homeobox A4)
- Baalc (brain and acute leukemia, cytoplasmic)
- Lingo3 (leucine rich repeat and Ig domain containing 3)
- Ctnna2 (catenin alpha 2)
- Triobp (TRIO and F-actin binding protein)
- Tspyl5 (testis-specific protein, Y-encoded-like 5)
- Tox2 (TOX high mobility group box family member 2)
- Tfap2e (transcription factor AP-2, epsilon)
- Snrnp40 (small nuclear ribonucleoprotein 40 (U5))
- Tsen15 (tRNA splicing endonuclease subunit 15)
- Clptm1 (cleft lip and palate associated transmembrane protein 1)
- Nfic (nuclear factor I/C)
- Pex7 (peroxisomal biogenesis factor 7)
- Fmc1 (formation of mitochondrial complex V assembly factor 1)
